Set: CRCGN012_HEPG2_24H:N21
Species: Homo sapiens
Database: Harmonizome dataset Carcinogenome Chemical Perturbation Carcinogenicity Signatures
Description: curcumin 5.16 um perturbation at 24 h in HEPG2 (Carcinogenome)
Set type: small molecule perturbation
Association: gene-small molecule perturbation associations by differential expression of gene following small molecule perturbation
Measurement: gene expression by L1000 assay

Increased expression (21):
INPP4B, UBQLN2, CYCS, PNKP, GSTZ1, PPARG, RPP38, PLSCR1, CSK, DYNLT3, CBR3, KLHL21, PRKCH, PAF1, GPER1, HEBP1, NDUFAF4, SGCB, MAP7, PPP2R5E, ST6GALNAC2

Decreased expression (23):
- GNAS (GNAS complex locus)
- CNDP2 (carnosine dipeptidase 2)
- MAPK13 (mitogen-activated protein kinase 13)
- DHRS7 (dehydrogenase/reductase 7)
- FGFR4 (fibroblast growth factor receptor 4)
- TLCD3A (TLC domain containing 3A)
- SLC35F2 (solute carrier family 35 member F2)
- USP6NL (USP6 N-terminal like)
- EGF (epidermal growth factor)
- STAT1 (signal transducer and activator of transcription 1)
- NVL (nuclear VCP like)
- CCNB2 (cyclin B2)
- G6PC1 (glucose-6-phosphatase catalytic subunit 1)
- RCVRN (recoverin)
- CXCL2 (C-X-C motif chemokine ligand 2)
- CAB39 (calcium binding protein 39)
- PSMB10 (proteasome 20S subunit beta 10)
- CA5A (carbonic anhydrase 5A)
- BEND5 (BEN domain containing 5)
- RTN1 (reticulon 1)
- NPPA (natriuretic peptide A)
- GIT1 (GIT ArfGAP 1)
- LMO1 (LIM domain only 1)
